CPC020 HCC515 6H-BRD-A25088322-10.0
Homo sapiens, Enrichr library LINCS L1000 Chem Pert

Set type: genes differentially expressed after treatment with a drug or compound
Resource: https://clue.io/

Up-regulated or higher (92):
BCL2L14, KLHL21, BRCA2, ARHGEF3, RGS5, GNA15, ATXN7L1, ATF7IP, PMAIP1, CORO1A, NREP, APBB2, CDADC1, C11ORF48, HLTF, HLF, AMZ2, RRAGA, ESR1, PHGDH, CLN3, ANXA11, COL11A2, HDGFL3, PLXNA1,
SQOR, ATP5PF, AMFR, FAM149B1, IGFBP1, AP3B1, ACSBG1, GOLGB1, EDA2R, CAV1, CROCC, RPL18, BCLAF1, RAB11FIP2, FNBP1, KRT13, EPOR, AP1S1, MPC2, ARHGAP25, ARID1A, INPP5D, AGL, HSP90B1, CRLF2,
ALDOB, SLC27A3, ZNF586, EPHA3, IGHM, AKAP9, AMT, SOX11, SYNGR3, HEBP1, ABCB6, HTRA1, AP1S2, ERLIN1, WIPI1, SH3BP5, DICER1, AP1M2, CEP72, KRT12, CDHR1, LYRM1, BDH2, CIB2, CAV2,
ANKMY1, SPINK2, SIKE1, ARHGEF6, RAP1GAP, PMM2, GPC1, RFC2, BNC1, BSPRY, STIMATE, AP2S1, PTK2B, CCR3, ADCY2, CD81, CCNF

Down-regulated or lower (80):
AAK1, ATF4, ATOSB, ATP2A3, ATP6V0A1, ATRX, BNIP3, C6orf62, CCND2, CEP104, COLGALT2, COPZ1, DBP, DNTTIP2, DSC3, DUSP7, EI24, EPHX2, FERMT2, FOXM1, FZR1, GMFB, GOLGA1, GRM5, HMBS,
HUNK, HUS1, ID4, IDH3A, IFNGR1, IFT81, IGHM, INO80B, ITCH, ITPR1, IVD, KCNK5, KIF22, KLHL9, KLRC3, L1CAM, LAMB4, MDN1, MSX1, NAV2, NOX1, OPRM1, P2RY14, P2RY2, PARP2,
PDE6G, PDPK1, PIGF, PPID, PPP2R5D, PREPL, PRKX, PTPN13, RBCK1, RPAIN, RPL28, SHTN1, SLC25A4, SLC26A1, SMYD3, STX1A, SULT1E1, TBC1D1, TCF20, TERF1, TFCP2, TM4SF1, TM9SF1, TMT1A, TOR1AIP1,
ULK2, WSB1, YRDC, ZNF629, ZNF821
